Organism: Homo sapiens
Source: Enrichr library LINCS L1000 Chem Pert
Set type: genes differentially expressed after treatment with a drug or compound
Resource: https://clue.io/

Up-regulated or higher (42):
- ABI2 (abl interactor 2)
- ACOT13 (acyl-CoA thioesterase 13)
- ADCYAP1 (adenylate cyclase activating polypeptide 1)
- APAF1 (apoptotic peptidase activating factor 1)
- ARHGAP25 (Rho GTPase activating protein 25)
- ARHGDIB (Rho GDP dissociation inhibitor beta)
- ARMC8 (armadillo repeat containing 8)
- ASB1 (ankyrin repeat and SOCS box containing 1)
- ATP5MJ (ATP synthase membrane subunit j)
- ATP6AP2 (ATPase H+ transporting accessory protein 2)
- BTN3A1 (butyrophilin subfamily 3 member A1)
- CD164 (CD164 molecule)
- CD47 (CD47 molecule)
- CDKL5 (cyclin dependent kinase like 5)
- CEP104 (centrosomal protein 104)
- CFH (complement factor H)
- CHIC2 (cysteine rich hydrophobic domain 2)
- CIC (capicua transcriptional repressor)
- CLDN9 (claudin 9)
- CYP2D6 (cytochrome P450 family 2 subfamily D member 6 (gene/pseudogene))
- DEGS1 (delta 4-desaturase, sphingolipid 1)
- DPM2 (dolichyl-phosphate mannosyltransferase subunit 2, regulatory)
- DYSF (dysferlin)
- EFCAB11 (EF-hand calcium binding domain 11)
- EGFR (epidermal growth factor receptor)
- EPAS1 (endothelial PAS domain protein 1)
- FERMT2 (FERM domain containing kindlin 2)
- FUBP1 (far upstream element binding protein 1)
- GPATCH3 (G-patch domain containing 3)
- GPR25 (G protein-coupled receptor 25)
- H2AC8 (H2A clustered histone 8)
- HROB (homologous recombination factor with OB-fold)
- LYRM1 (LYR motif containing 1)
- OXCT1 (3-oxoacid CoA-transferase 1)
- PIK3R3 (phosphoinositide-3-kinase regulatory subunit 3)
- PSME2 (proteasome activator subunit 2)
- RPN1 (ribophorin I)
- STAT5B (signal transducer and activator of transcription 5B)
- TFDP1 (transcription factor Dp-1)
- TIMM17B (translocase of inner mitochondrial membrane 17B)
- WASF3 (WASP family member 3)
- ZC2HC1C (zinc finger C2HC-type containing 1C)

Down-regulated or lower (13):
SMNDC1 AKTIP GART GDI2 ELK4 UBE3C TAF1D ESR1 COPB2 EHD1 DSP GAPDH ATP2A3

Gene set: CPC004 VCAP 24H-albendazole-10.0
